Organism: Homo sapiens
Source: Enrichr library LINCS L1000 Chem Pert
Set type: genes differentially expressed after treatment with a drug or compound
Resource: https://clue.io/

Up-regulated or higher (53):
- TANC2 (tetratricopeptide repeat, ankyrin repeat and coiled-coil containing 2)
- ITSN1 (intersectin 1)
- NPAS2 (neuronal PAS domain protein 2)
- NPM1 (nucleophosmin 1)
- IL22RA1 (interleukin 22 receptor subunit alpha 1)
- IGFALS (insulin like growth factor binding protein acid labile subunit)
- DOCK2 (dedicator of cytokinesis 2)
- TMEM144 (transmembrane protein 144)
- CHRDL1 (chordin like 1)
- TANK (TRAF family member associated NFKB activator)
- HSPA1L (heat shock protein family A (Hsp70) member 1 like)
- NSUN6 (NOP2/Sun RNA methyltransferase 6)
- NUP42 (nucleoporin 42)
- ZBTB24 (zinc finger and BTB domain containing 24)
- IDH3G (isocitrate dehydrogenase (NAD(+)) 3 non-catalytic subunit gamma)
- LHCGR (luteinizing hormone/choriogonadotropin receptor)
- NEUROD6 (neuronal differentiation 6)
- COLGALT2 (collagen beta(1-O)galactosyltransferase 2)
- CYP1A2 (cytochrome P450 family 1 subfamily A member 2)
- LPCAT4 (lysophosphatidylcholine acyltransferase 4)
- NOX1 (NADPH oxidase 1)
- TAF10 (TATA-box binding protein associated factor 10)
- PITPNM1 (phosphatidylinositol transfer protein membrane associated 1)
- FEN1 (flap structure-specific endonuclease 1)
- USP22 (ubiquitin specific peptidase 22)
- TBC1D1 (TBC1 domain family member 1)
- GCLC (glutamate-cysteine ligase catalytic subunit)
- NKAPD1 (NKAP domain containing 1)
- APOE (apolipoprotein E)
- DGUOK (deoxyguanosine kinase)
- ATP8B2 (ATPase phospholipid transporting 8B2)
- DOCK6 (dedicator of cytokinesis 6)
- HNRNPA3 (heterogeneous nuclear ribonucleoprotein A3)
- PHC1 (polyhomeotic homolog 1)
- RIPOR1 (RHO family interacting cell polarization regulator 1)
- B9D2 (B9 domain containing 2)
- NOS2 (nitric oxide synthase 2)
- IER3IP1 (immediate early response 3 interacting protein 1)
- CXCL2 (C-X-C motif chemokine ligand 2)
- GINS3 (GINS complex subunit 3)
- NOTCH2 (notch receptor 2)
- GPR85 (G protein-coupled receptor 85)
- ULK2 (unc-51 like autophagy activating kinase 2)
- ZKSCAN4 (zinc finger with KRAB and SCAN domains 4)
- TCF12 (transcription factor 12)
- CIB2 (calcium and integrin binding family member 2)
- ART3 (ADP-ribosyltransferase 3 (inactive))
- IL27RA (interleukin 27 receptor subunit alpha)
- NPM3 (nucleophosmin/nucleoplasmin 3)
- PCLAF (PCNA clamp associated factor)
- IGHM (immunoglobulin heavy constant mu)
- IFNGR1 (interferon gamma receptor 1)
- NEU2 (neuraminidase 2)

Down-regulated or lower (214):
AASS, ABCA1, ABCB6, ABCD2, ACAA1, ACADL, ACO2, ADAMTS7, ADCY2, ADH5, AKR7A2, AKT3, ALX3, AMACR, AMDHD2, ANGPTL2, ANKRD10, ANO1, ANO2, AP2S1, AP3S2, APBA1, APLP2, APOM, AQP1,
AQP4, ARHGAP25, ARHGAP35, ARID3B, ARID4B, ARID5B, ARL4D, ASIC2, ASMT, ASMTL-AS1, ATP2B2, ATP2B3, ATP2B4, ATP6V0E2, ATP6V1E1, ATXN7L1, AUP1, AURKA, BAP1, BARX1, BCR, BHLHE40, BMP7, BNIP3L, BRD3OS,
BTG3, C3, C6orf120, CA4, CACNA1I, CACNB1, CALU, CAMK1G, CAPNS1, CARMIL1, CASP1, CASP10, CASP3, CCHCR1, CCKBR, CCN2, CCR2, CCR9, CCT8, CD4, CD69, CD84, CDC14B, CDC40, CENPC,
CERS4, CFLAR, CHD3, CHRNA5, CHRNG, CKB, CLEC16A, CLN8, CLPX, COIL, COL10A1, COLGALT1, COPZ2, CPN2, CRB1, CREBBP, CREBL2, CREBZF, CRHR1, CSF3, CSF3R, CSTF1, CSTF2, CTF1, CTRL,
CYLD, CYP27B1, CYP2A7, CYP3A43, CYTH1, DAGLA, DALRD3, DAP, DCLK2, DEPDC5, DHPS, DHX34, DMAC2L, DNAH9, DPYSL3, DUS2, ECH1, EDNRB, EGFR, EHD2, EIF1AX, ELAC1, ELK4, EML3, EN1,
ENPP1, EVL, EXOC3, EXT1, FAIM, FAM149B1, FBXL6, FBXO11, FCAR, FCGR2C, FGFR2, FMO2, FOXC2, FOXG1, FUT7, FZD2, GALNS, GJB1, GLRX, GNA12, GRAMD1C, GTF2E2, GTF3C5, GUCA1A, GYPA,
HAND2, HCG4, HCG4B, HDAC6, HDC, HDGFL3, HFE, HLA-B, HLA-C, HLF, HLTF, HOMER2, ICAM1, JADE2, JMJD6, JPT2, KAT6A, KCNA6, KHDC4, KIF14, KLF9, KLHL21, KXD1, LIPA, LLPH,
LRRC15, MAP2K5, MAVS, MNAT1, NNT, NPRL3, PAN2, PCM1, PHKB, PPAT, PPIC, PRKAR1A, PRKAR1B, PRPF31, PUDP, RAC2, RECK, REX1BD, RFC2, SFN, SGCB, SH3BP5, SLC19A4P, SLC25A14, SLC35A1,
SLC52A1, SMNDC1, SMYD3, SPAG7, SPR, SQOR, STAT5B, STUB1, TCERG1, TMCO1, TRMT5, UTP25, WASHC5, ZNF586

Gene list: CPC001 HCC515 6H-er 27319 maleate-10.0
